BRD-K92317137_-666_HEPG2_6.0_h_10.0_um
Homo sapiens, Harmonizome dataset LINCS L1000 CMAP Signatures of Differentially Expressed Genes for Small Molecules

Set type: small molecule perturbation
Association: gene-small molecule associations by differential expression of gene following small molecule perturbation
Measurement: gene expression by L1000 assay

Increased expression (268):
SNAI2 ITPRID2 TRIB3 PLAUR HSPA6 ZBTB38 NR4A2 CLEC2B SERPINH1 UTP14A DNAJB1 EIF2AK3 AKR1C2 ABCA1 LPAR1 MT1G TIMP3 KLF4 MAFG ATP6V1G1 PLAC8 F2RL1 SFTPA2 KLF6 MAP1LC3B
DNAJB2 PPP1R15A ATF4 AKAP12 MUC5B SCG5 CLIC4 CHMP1B MCL1 RLF CLC ARID5B IER3 TXNRD1 TCF4 IGHD CXCL8 NAMPT MLF1 ABHD4 ZMIZ1 MAFF NUP58 RNASE1 PTHLH
FNDC3B KRT6B LMO4 UBXN7 CHORDC1 TBP S100A2 GEM AKR1C3 ZFP36 UPP1 RGCC VEGFA CST3 GABPB1 EGR3 KLF10 SGK1 CHIC2 DMBT1 CEBPG DNAJB4 TUBB2A IRS2 TES
TICAM1 JMJD6 EMP1 SOWAHC NR4A1 CYP4B1 DLC1 PHLDA2 KDM6B HBEGF SPINK1 CEBPB SLC7A11 IER5 KLHL24 LDLR TAL1 AKR1B10 LOX MAPK6 CDA LAPTM4B GCLM GOLM1 ID1
RB1CC1 AKAP17A KLHL21 FHL2 PTPRN2 BIN1 BAMBI SLC26A2 EFNB2 MT1E MT1F LAMB3 HMOX1 MAFB SPRY2 ATF3 IFRD1 BMP2 MDFIC HSPA1A TUFT1 FOXN3 WNT5A RIOK3 NFIL3
ZNF91 SERTAD2 DEFB4A OSER1 SLC25A36 MIR22HG FOLR1 LAMC2 KDM3A PSMD2 S100P RND3 MBNL2 MSX1 PELI1 KLF5 ZFAND5 MKNK2 CEACAM6 SERPINE1 GADD45B BTG2 CES1 TGFBI HSPB8
DDIT4 KRT7 ARC KRT6A FOS ACKR3 VPS37B EIF5 SOX9 RNMT TXNIP MAP7 TNPO1 FOSL1 IL1R2 DEPP1 F3 SIK1 TPD52 IMPA2 KDM7A LIMCH1 CCN1 MAP1B MSLN
SFN KLF9 JUN ZMYND8 ENC1 STX3 AVPI1 DDIT3 UFM1 HAL DKK1 ELL2 CTSL SLC38A2 TRIB1 THBD KDM5A SOCS3 TIPARP DUSP5 ANKRD12 TCEAL9 BNIP3 JUNB KLF2
SCGB1A1 CDKN1C HSPH1 FOXO3 ME1 SFTPB TCN1 IGF1R ELANE SLC2A3 NDRG1 MXI1 RHOB SLC6A8 GATA2 P4HA2 EDEM1 LBH VWF OSBPL1A CHI3L1 PTX3 BNIP3L CD55 HSP90B1
SMPDL3A TMEM45A BTG1 FOSB 1060P11.3 PDGFA BCL6 PLTP ADM DNAJB9 PMEPA1 PDLIM4 BHLHE40 ETS2 DNTTIP2 HMGCS1 MT1M ATMIN CCN2 BAG3 NRIP1 DIO2 RAB31 AXL IGFBP7
MT1X EGLN3 AKR1C1 GLIPR1 HERPUD1 SPRR3 EGR1 IER2 HOMER3 EGFR ZBTB16 GSDME UAP1 FXR1 FOSL2 DUSP1 SMOX SPSB1

Decreased expression (122):
- COX11 (cytochrome c oxidase copper chaperone COX11)
- GREM1 (gremlin 1, DAN family BMP antagonist)
- DHCR24 (24-dehydrocholesterol reductase)
- GAS1 (growth arrest specific 1)
- SLC29A1 (solute carrier family 29 member 1 (Augustine blood group))
- ACTG2 (actin gamma 2, smooth muscle)
- NR2F1 (nuclear receptor subfamily 2 group F member 1)
- PEG3 (paternally expressed 3)
- IFITM3 (interferon induced transmembrane protein 3)
- IFITM2 (interferon induced transmembrane protein 2)
- C3 (complement C3)
- DMD (dystrophin)
- NAT1 (N-acetyltransferase 1)
- MRPS30 (mitochondrial ribosomal protein S30)
- C7 (complement C7)
- FBLN1 (fibulin 1)
- CFB (complement factor B)
- DLD (dihydrolipoamide dehydrogenase)
- CP (ceruloplasmin)
- CCNA2 (cyclin A2)
- KPNA2 (karyopherin subunit alpha 2)
- DSP (desmoplakin)
- FAS (Fas cell surface death receptor)
- GRB14 (growth factor receptor bound protein 14)
- RRS1 (regulator of ribosome synthesis 1)
- ALB (albumin)
- AKAP1 (A-kinase anchoring protein 1)
- CDKN3 (cyclin dependent kinase inhibitor 3)
- POSTN (periostin)
- PEG10 (paternally expressed 10)
- LGR4 (leucine rich repeat containing G protein-coupled receptor 4)
- B3GNT1
- CDC25B (cell division cycle 25B)
- PPFIBP2 (PPFIB scaffold protein 2)
- EHD3 (EH domain containing 3)
- HLA-DQA1 (major histocompatibility complex, class II, DQ alpha 1)
- TRIP13 (thyroid hormone receptor interactor 13)
- RPS6KA1 (ribosomal protein S6 kinase A1)
- CENPA (centromere protein A)
- DCXR (dicarbonyl and L-xylulose reductase)
- DCPH1 (damage control phosphatase 1)
- AMFR (autocrine motility factor receptor)
- TPD52L1 (TPD52 like 1)
- APP (amyloid beta precursor protein)
- CMAHP (cytidine monophospho-N-acetylneuraminic acid hydroxylase, pseudogene)
- MELK (maternal embryonic leucine zipper kinase)
- FBXL2 (F-box and leucine rich repeat protein 2)
- PLXNB2 (plexin B2)
- ADH1B (alcohol dehydrogenase 1B (class I), beta polypeptide)
- VTCN1 (V-set domain containing T cell activation inhibitor 1)
- SORL1 (sortilin related receptor 1)
- CALB1 (calbindin 1)
- KIF2C (kinesin family member 2C)
- LGALS4 (galectin 4)
- ATP6V0E2 (ATPase H+ transporting V0 subunit e2)
- KIF18B (kinesin family member 18B)
- CDC50B (cell division cycle 50 P4-ATPase accessory subunit B)
- FEZ1 (fasciculation and elongation protein zeta 1)
- PCP4 (Purkinje cell protein 4)
- PPA1 (inorganic pyrophosphatase 1)
- ARL6IP5 (ARF like GTPase 6 interacting protein 5)
- CLIC5 (CLIC family member 5)
- HOXC6 (homeobox C6)
- HMMR (hyaluronan mediated motility receptor)
- CCNF (cyclin F)
- COL14A1 (collagen type XIV alpha 1 chain)
- SULF1 (sulfatase 1)
- DLGAP5 (DLG associated protein 5)
- SCUBE2 (signal peptide, CUB domain and EGF like domain containing 2)
- PIP4K2B (phosphatidylinositol-5-phosphate 4-kinase type 2 beta)
- SUV39H1 (SUV39H1 histone lysine methyltransferase)
- CCNB1 (cyclin B1)
- SERPINA5 (serpin family A member 5)
- MAD2L1 (mitotic arrest deficient 2 like 1)
- GMNN (geminin DNA replication inhibitor)
- TOP2A (DNA topoisomerase II alpha)
- CDH6 (cadherin 6)
- MCM3 (minichromosome maintenance complex component 3)
- CRYBG1 (crystallin beta-gamma domain containing 1)
- LMNB1 (lamin B1)
- PEBP1 (phosphatidylethanolamine binding protein 1)
- BUB1 (BUB1 mitotic checkpoint serine/threonine kinase)
- KLK11 (kallikrein related peptidase 11)
- SEPHS1 (selenophosphate synthetase 1)
- SEPTIN6 (septin 6)
- IFITM1 (interferon induced transmembrane protein 1)
- ZNF586 (zinc finger protein 586)
- ACTA2 (actin alpha 2, smooth muscle)
- VSNL1 (visinin like 1)
- BMP4 (bone morphogenetic protein 4)
- POLG2 (DNA polymerase gamma 2, accessory subunit)
- POLR2I (RNA polymerase II subunit I)
- CD47 (CD47 molecule)
- APOH (apolipoprotein H)
- ARMCX2 (armadillo repeat containing X-linked 2)
- ADD3 (adducin 3)
- DCTPP1 (dCTP pyrophosphatase 1)
- TUBB (tubulin beta class I)
- RBBP7 (RB binding protein 7, chromatin remodeling factor)
- NOL11 (nucleolar protein 11)
- ENPP2 (ectonucleotide pyrophosphatase/phosphodiesterase 2)
- KIF20A (kinesin family member 20A)
- CRIP1 (cysteine rich protein 1)
- NUSAP1 (nucleolar and spindle associated protein 1)
- LY75 (lymphocyte antigen 75)
- FGG (fibrinogen gamma chain)
- SLC1A1 (solute carrier family 1 member 1)
- THBS2 (thrombospondin 2)
- NPY1R (neuropeptide Y receptor Y1)
- GPD1L (glycerol-3-phosphate dehydrogenase 1 like)
- FGB (fibrinogen beta chain)
- RRM2 (ribonucleotide reductase regulatory subunit M2)
- TRIM14 (tripartite motif containing 14)
- MXRA5 (matrix remodeling associated 5)
- PLK1 (polo like kinase 1)
- CXCL12 (C-X-C motif chemokine ligand 12)
- THY1 (Thy-1 cell surface antigen)
- MARCKSL1 (MARCKS like 1)
- DEPTOR (DEP domain containing MTOR interacting protein)
- CXCL10 (C-X-C motif chemokine ligand 10)
- COA3 (cytochrome c oxidase assembly factor 3)
- CRABP2 (cellular retinoic acid binding protein 2)
